# AC-91-AV48_1uM

Organism: Homo sapiens
Source: Harmonizome dataset NIBR DRUG-seq U2OS MoA Box Gene Expression Profiles
Set type: drug perturbation
Association: gene-drug perturbation associations by differential expression of gene following drug perturbation
Measurement: gene expression by RNA-seq

Dose=1uM (Novartis)

Increased expression (84):
DDAH2, RPLP1, RPS27, RPL18, RPS15, SNRPB, RPS2, UPP1, RPL38, UBA52, GAPDH, COX8A, PHGDH, COX6B1, MVP, JUN, SNRPD2, RPL37A, MT1E, SERP1, RPL36, NAA38, EIF4EBP1, NNMT, LMNA,
TUFM, PYCR1, EIF6, NDUFA3, S100A6, SCAND1, RPS19, LGALS1, RPS7, NDUFB10, CCNI, HSD17B10, NUPR1, ROMO1, RPL18A, RPLP2, RPS5, PFN1, TMEM109, SSR4, TIMP1, RPL35A, RPS10, TSPO, PHPT1,
NXT1, RPL28, RPS18, SLC3A2, VPS28, NF2, TXNL4B, SCO2, RPS29, YWHAB, TMEM258, MAP7D1, TMEM147, RPS3, RPL13A, SLC52A2, NUDC, EIF5AL1, TIMM44, COX5B, PAFAH1B3, CLIC1, TMBIM6, ATP5F1D, PACSIN3,
PHLDA3, HDGF, PPP4C, RPS28, CPNE1, MZT2B, MTLN, COX6A1, NOP16

Decreased expression (27):
- RRM2 (ribonucleotide reductase regulatory subunit M2)
- TPM1 (tropomyosin 1)
- UBAP2 (ubiquitin associated protein 2)
- NDN (necdin, MAGE family member)
- FKBP1C (FKBP prolyl isomerase family member 1C)
- RPL11 (ribosomal protein L11)
- NFKBIA (NFKB inhibitor alpha)
- MAGED1 (MAGE family member D1)
- ERG28 (ergosterol biosynthesis 28 homolog)
- APOBEC3B (apolipoprotein B mRNA editing enzyme catalytic subunit 3B)
- SGCB (sarcoglycan beta)
- FHL2 (four and a half LIM domains 2)
- CLPTM1L (CLPTM1 like)
- VOPP1 (VOPP1 WW domain binding protein)
- TCP11L1 (t-complex 11 like 1)
- MCM3 (minichromosome maintenance complex component 3)
- PBK (PDZ binding kinase)
- DUT (deoxyuridine triphosphatase)
- CCN2 (cellular communication network factor 2)
- SERPINE1 (serpin family E member 1)
- SPTB (spectrin beta, erythrocytic)
- TUBB6 (tubulin beta 6 class V)
- MED28 (mediator complex subunit 28)
- BNIP3L (BCL2 interacting protein 3 like)
- TMEM106C (transmembrane protein 106C)
- RRAS2 (RAS related 2)
- P4HA2 (prolyl 4-hydroxylase subunit alpha 2)
